Plicamycin_NCI-H460
Homo sapiens, Harmonizome dataset Tahoe Therapeutics Tahoe 100M Perturbation Atlas

Plicamycin perturbation in NCI-H460 cell line (Tahoe Therapeutics)

Set type: drug perturbation
Association: gene-drug perturbation associations by differential expression of gene following drug perturbation
Measurement: gene expression by RNA-seq

Increased expression (100):
- EFNA5 (ephrin A5)
- NAMPT (nicotinamide phosphoribosyltransferase)
- HSP90AB1 (heat shock protein 90 alpha family class B member 1)
- TRIO (trio Rho guanine nucleotide exchange factor)
- CXCL8 (C-X-C motif chemokine ligand 8)
- NEK7 (NIMA related kinase 7)
- ASPH (aspartate beta-hydroxylase)
- RTN4 (reticulon 4)
- GPRC5A (G protein-coupled receptor class C group 5 member A)
- PTMA (prothymosin alpha)
- TXNRD1 (thioredoxin reductase 1)
- CRIM1 (cysteine rich transmembrane BMP regulator 1)
- OGA (O-GlcNAcase)
- EPB41L3 (erythrocyte membrane protein band 4.1 like 3)
- TOP2A (DNA topoisomerase II alpha)
- NPM1 (nucleophosmin 1)
- MDM2 (MDM2 proto-oncogene)
- PRRC2C (proline rich coiled-coil 2C)
- PLCB4 (phospholipase C beta 4)
- LUC7L3 (LUC7 like 3 pre-mRNA splicing factor)
- ENAH (ENAH actin regulator)
- MATR3 (matrin 3)
- SPAG9 (sperm associated antigen 9)
- SAMD4A (sterile alpha motif domain containing 4A)
- GOLGA4 (golgin A4)
- TNPO1 (transportin 1)
- ZNF292 (zinc finger protein 292)
- BIRC6 (baculoviral IAP repeat containing 6)
- HSPD1 (heat shock protein family D (Hsp60) member 1)
- CENPF (centromere protein F)
- PUM2 (pumilio RNA binding family member 2)
- MSN (moesin)
- CANX (calnexin)
- WDR43 (WD repeat domain 43)
- EEF1A1 (eukaryotic translation elongation factor 1 alpha 1)
- GRAMD1B (GRAM domain containing 1B)
- PTEN (phosphatase and tensin homolog)
- PABPC1 (poly(A) binding protein cytoplasmic 1)
- BTAF1 (B-TFIID TATA-box binding protein associated factor 1)
- RNF145 (ring finger protein 145)
- HNRNPU (heterogeneous nuclear ribonucleoprotein U)
- SRPK2 (SRSF protein kinase 2)
- CDH11 (cadherin 11)
- RBM39 (RNA binding motif protein 39)
- CDC73 (cell division cycle 73)
- ARID4B (AT-rich interaction domain 4B)
- NCKAP1 (NCK associated protein 1)
- ARHGAP29 (Rho GTPase activating protein 29)
- USP9X (ubiquitin specific peptidase 9 X-linked)
- KMT2E (lysine methyltransferase 2E (inactive))
- DDX3Y (DEAD-box helicase 3 Y-linked)
- TNIP1 (TNFAIP3 interacting protein 1)
- LIMCH1 (LIM and calponin homology domains 1)
- HIF1A (hypoxia inducible factor 1 subunit alpha)
- ERRFI1 (ERBB receptor feedback inhibitor 1)
- SRGAP1 (SLIT-ROBO Rho GTPase activating protein 1)
- MYOF (myoferlin)
- WDR26 (WD repeat domain 26)
- UBA6 (ubiquitin like modifier activating enzyme 6)
- RUNX1 (RUNX family transcription factor 1)
- DCBLD2 (discoidin, CUB and LCCL domain containing 2)
- ECT2 (epithelial cell transforming 2)
- ANKRD28 (ankyrin repeat domain 28)
- TAF1D (TATA-box binding protein associated factor, RNA polymerase I subunit D)
- FLNB (filamin B)
- FAM13A (family with sequence similarity 13 member A)
- ZFC3H1 (zinc finger C3H1-type containing)
- TRA2A (transformer 2 alpha homolog)
- DNAJC5 (DnaJ heat shock protein family (Hsp40) member C5)
- KDM6A (lysine demethylase 6A)
- ADAM17 (ADAM metallopeptidase domain 17)
- TGFBR1 (transforming growth factor beta receptor 1)
- RAI1 (retinoic acid induced 1)
- BZW1 (basic leucine zipper and W2 domains 1)
- GARS1 (glycyl-tRNA synthetase 1)
- HNRNPA2B1 (heterogeneous nuclear ribonucleoprotein A2/B1)
- NAP1L1 (nucleosome assembly protein 1 like 1)
- PJA2 (praja ring finger ubiquitin ligase 2)
- RBM25 (RNA binding motif protein 25)
- AVL9 (AVL9 cell migration associated)
- XPO1 (exportin 1)
- NUP58 (nucleoporin 58)
- IGF2BP3 (insulin like growth factor 2 mRNA binding protein 3)
- PSME4 (proteasome activator subunit 4)
- NGLY1 (N-glycanase 1)
- PNISR (PNN interacting serine and arginine rich protein)
- ATP13A3 (ATPase 13A3)
- OLA1 (Obg like ATPase 1)
- USP3 (ubiquitin specific peptidase 3)
- GDA (guanine deaminase)
- COG5 (component of oligomeric golgi complex 5)
- TSC22D2 (TSC22 domain family member 2)
- MGAT5 (alpha-1,6-mannosylglycoprotein 6-beta-N-acetylglucosaminyltransferase)
- MARCHF6 (membrane associated ring-CH-type finger 6)
- PHIP (PHIP subunit of CUL4-Ring ligase complex)
- ITGB1 (integrin subunit beta 1)
- MKI67 (marker of proliferation Ki-67)
- CTSC (cathepsin C)
- NF1 (neurofibromin 1)
- HELZ (helicase with zinc finger)

Decreased expression (100):
- CD55 (CD55 molecule (Cromer blood group))
- PDE4D (phosphodiesterase 4D)
- FN1 (fibronectin 1)
- GAPDH (glyceraldehyde-3-phosphate dehydrogenase)
- DPP10 (dipeptidyl peptidase like 10)
- TPT1 (tumor protein, translationally-controlled 1)
- PDE3A (phosphodiesterase 3A)
- PDE10A (phosphodiesterase 10A)
- CDH13 (cadherin 13)
- VIM (vimentin)
- NALF1 (NALCN channel auxiliary factor 1)
- PITPNC1 (phosphatidylinositol transfer protein cytoplasmic 1)
- P3H2 (prolyl 3-hydroxylase 2)
- COL5A2 (collagen type V alpha 2 chain)
- HSP90B1 (heat shock protein 90 beta family member 1)
- FTL (ferritin light chain)
- PLCB1 (phospholipase C beta 1)
- RPS6 (ribosomal protein S6)
- RPS8 (ribosomal protein S8)
- IGFBP3 (insulin like growth factor binding protein 3)
- LSAMP (limbic system associated membrane protein)
- AGAP1 (ArfGAP with GTPase domain, ankyrin repeat and PH domain 1)
- PRKN (parkin RBR E3 ubiquitin protein ligase)
- RPLP1 (ribosomal protein lateral stalk subunit P1)
- HLA-A (major histocompatibility complex, class I, A)
- TMSB10 (thymosin beta 10)
- CYP1B1 (cytochrome P450 family 1 subfamily B member 1)
- RPL35A (ribosomal protein L35a)
- HLA-B (major histocompatibility complex, class I, B)
- AUTS2 (activator of transcription and developmental regulator AUTS2)
- RPL31 (ribosomal protein L31)
- PSD3 (pleckstrin and Sec7 domain containing 3)
- RPL37A (ribosomal protein L37a)
- PTPRM (protein tyrosine phosphatase receptor type M)
- ADGRD1 (adhesion G protein-coupled receptor D1)
- WARS1 (tryptophanyl-tRNA synthetase 1)
- P4HB (prolyl 4-hydroxylase subunit beta)
- ADARB2 (adenosine deaminase RNA specific B2 (inactive))
- TBXT (T-box transcription factor T)
- CTSL (cathepsin L)
- RPS23 (ribosomal protein S23)
- TTC28 (tetratricopeptide repeat domain 28)
- MAP7 (microtubule associated protein 7)
- ATP2B1 (ATPase plasma membrane Ca2+ transporting 1)
- RPS19 (ribosomal protein S19)
- RPS29 (ribosomal protein S29)
- CTNND2 (catenin delta 2)
- RPL34 (ribosomal protein L34)
- DHRSX (dehydrogenase/reductase X-linked)
- RPS13 (ribosomal protein S13)
- IL6 (interleukin 6)
- SLC7A2 (solute carrier family 7 member 2)
- STC1 (stanniocalcin 1)
- FTH1 (ferritin heavy chain 1)
- RAB31 (RAB31, member RAS oncogene family)
- RPS24 (ribosomal protein S24)
- PM20D1 (peptidase M20 domain containing 1)
- MAML3 (mastermind like transcriptional coactivator 3)
- SLC44A1 (solute carrier family 44 member 1)
- UNC5D (unc-5 netrin receptor D)
- CHL1 (cell adhesion molecule L1 like)
- NCKAP5 (NCK associated protein 5)
- SERPINE2 (serpin family E member 2)
- SCD (stearoyl-CoA desaturase)
- TENM3 (teneurin transmembrane protein 3)
- RPL38 (ribosomal protein L38)
- SMYD3 (SET and MYND domain containing 3)
- FNDC3A (fibronectin type III domain containing 3A)
- CUX1 (cut like homeobox 1)
- PLEKHA5 (pleckstrin homology domain containing A5)
- XYLT1 (xylosyltransferase 1)
- SEMA3A (semaphorin 3A)
- NCOR2 (nuclear receptor corepressor 2)
- RAD51B (RAD51 paralog B)
- CACNA2D3 (calcium voltage-gated channel auxiliary subunit alpha2delta 3)
- LAMA5 (laminin subunit alpha 5)
- AGTPBP1 (ATP/GTP binding carboxypeptidase 1)
- BASP1 (brain abundant membrane attached signal protein 1)
- PKM (pyruvate kinase M1/2)
- PCDH15 (protocadherin related 15)
- SLC2A13 (solute carrier family 2 member 13)
- RBMS3 (RNA binding motif single stranded interacting protein 3)
- SOX4 (SRY-box transcription factor 4)
- EGR1 (early growth response 1)
- RPL7A (ribosomal protein L7a)
- NR4A2 (nuclear receptor subfamily 4 group A member 2)
- RPL9 (ribosomal protein L9)
- IMMP2L (inner mitochondrial membrane peptidase subunit 2)
- ITPK1 (inositol-tetrakisphosphate 1-kinase)
- SMAD2 (SMAD family member 2)
- GLRX (glutaredoxin)
- CADM2 (cell adhesion molecule 2)
- IFIH1 (interferon induced with helicase C domain 1)
- ERC2 (ELKS/RAB6-interacting/CAST family member 2)
- RPS27 (ribosomal protein S27)
- SOX6 (SRY-box transcription factor 6)
- INHBA (inhibin subunit beta A)
- RPL26 (ribosomal protein L26)
- LMNA (lamin A/C)
- OASL (2'-5'-oligoadenylate synthetase like)
